Organism: Homo sapiens
Source: Enrichr library LINCS L1000 Chem Pert
Set type: genes differentially expressed after treatment with a drug or compound
Resource: https://clue.io/

Up-regulated or higher (64):
FNBP1 DERA PTK2B HSP90B1 MELK DICER1 CYP2E1 MAP2K2 DSN1 CEP76 INO80B APPBP2 ALDH3A2 ANKRD36BP2 OSBPL7 DTNB KLHL21 ANK1 NBR1 LAX1 MEIS3P1 PTMA ERG GPATCH1 CFH
NRG1 PLCE1 MTMR7 RASGRP2 PAX8 P4HTM PKP3 BAX TJAP1 CENPC SYNGR3 AKAP8L ALDOB APOF SUV39H1 CPD CAPRIN1 BSPRY OXSR1 NREP KRIT1 GRTP1 CNTN1 PRPF18 KIF5C
MT1G AKAP9 C5 ZNF586 NCR3 DMWD ITGB3 TLCD3A PHGDH ARHGAP19 APOE HSPH1 IGHM ARHGAP22

Down-regulated or lower (80):
- CBFA2T2 (CBFA2/RUNX1 partner transcriptional co-repressor 2)
- ZNF148 (zinc finger protein 148)
- CACNA2D1 (calcium voltage-gated channel auxiliary subunit alpha2delta 1)
- CACNB1 (calcium voltage-gated channel auxiliary subunit beta 1)
- NAV2 (neuron navigator 2)
- CNOT4 (CCR4-NOT transcription complex subunit 4)
- PCM1 (pericentriolar material 1)
- CCL18 (C-C motif chemokine ligand 18)
- BHLHE40 (basic helix-loop-helix family member e40)
- CYSLTR2 (cysteinyl leukotriene receptor 2)
- B3GALT2 (beta-1,3-galactosyltransferase 2)
- HFE (homeostatic iron regulator)
- DPYD (dihydropyrimidine dehydrogenase)
- NR1H2 (nuclear receptor subfamily 1 group H member 2)
- DAXX (death domain associated protein)
- ANAPC5 (anaphase promoting complex subunit 5)
- DNPH1 (2'-deoxynucleoside 5'-phosphate N-hydrolase 1)
- COMT (catechol-O-methyltransferase)
- ABCE1 (ATP binding cassette subfamily E member 1)
- MYO10 (myosin X)
- SKP1 (S-phase kinase associated protein 1)
- TP53BP1 (tumor protein p53 binding protein 1)
- ODAD2 (outer dynein arm docking complex subunit 2)
- DNAH9 (dynein axonemal heavy chain 9)
- CPNE6 (copine 6)
- FDFT1 (farnesyl-diphosphate farnesyltransferase 1)
- ARID5B (AT-rich interaction domain 5B)
- OXA1L (OXA1L mitochondrial inner membrane insertase)
- AKT3 (AKT serine/threonine kinase 3)
- SPAG7 (sperm associated antigen 7)
- DDX3X (DEAD-box helicase 3 X-linked)
- CYP3A43 (cytochrome P450 family 3 subfamily A member 43)
- LYRM1 (LYR motif containing 1)
- BAHCC1 (BAH domain and coiled-coil containing 1)
- CTNND1 (catenin delta 1)
- ASAP3 (ArfGAP with SH3 domain, ankyrin repeat and PH domain 3)
- ARHGAP25 (Rho GTPase activating protein 25)
- SKIC2 (SKI2 subunit of superkiller complex)
- CALM3 (calmodulin 3)
- CARMIL1 (capping protein regulator and myosin 1 linker 1)
- SATB1 (SATB homeobox 1)
- RTN2 (reticulon 2)
- COX7A2 (cytochrome c oxidase subunit 7A2)
- CDC14B (cell division cycle 14B)
- CFLAR (CASP8 and FADD like apoptosis regulator)
- HLTF (helicase like transcription factor)
- CALU (calumenin)
- COPZ2 (coat protein complex I subunit zeta 2)
- CCDC40 (coiled-coil domain 40 molecular ruler complex subunit)
- CALR (calreticulin)
- CCDC33 (coiled-coil domain containing 33)
- ELK1 (ETS transcription factor ELK1)
- RAC2 (Rac family small GTPase 2)
- CALM1 (calmodulin 1)
- HLF (HLF transcription factor, PAR bZIP family member)
- AIMP2 (aminoacyl tRNA synthetase complex interacting multifunctional protein 2)
- DCP1A (decapping mRNA 1A)
- ADAMTS7 (ADAM metallopeptidase with thrombospondin type 1 motif 7)
- HLA-DMA (major histocompatibility complex, class II, DM alpha)
- MAPKAPK2 (MAPK activated protein kinase 2)
- AP1M2 (adaptor related protein complex 1 subunit mu 2)
- EIF4A1 (eukaryotic translation initiation factor 4A1)
- CYLC1 (cylicin 1)
- C6orf62 (chromosome 6 open reading frame 62)
- ADD3 (adducin 3)
- NQO2 (N-ribosyldihydronicotinamide:quinone dehydrogenase 2)
- PLA2G15 (phospholipase A2 group XV)
- DNAH6 (dynein axonemal heavy chain 6)
- GPATCH8 (G-patch domain containing 8)
- FXYD6 (FXYD domain containing ion transport regulator 6)
- HEBP1 (heme binding protein 1)
- DSP (desmoplakin)
- ATP6V0E1 (ATPase H+ transporting V0 subunit e1)
- NUS1P3 (NUS1 pseudogene 3)
- COL2A1 (collagen type II alpha 1 chain)
- RECK (reversion inducing cysteine rich protein with kazal motifs)
- ARID4B (AT-rich interaction domain 4B)
- ASIC2 (acid sensing ion channel subunit 2)
- STAT5B (signal transducer and activator of transcription 5B)
- EYA2 (EYA transcriptional coactivator and phosphatase 2)

Gene list: CPC006 HA1E 6H-parthenolide-10.0
